# CRCGN011_HEPG2_24H:N23

Organism: Homo sapiens
Source: Harmonizome dataset Carcinogenome Chemical Perturbation Carcinogenicity Signatures
Set type: small molecule perturbation
Association: gene-small molecule perturbation associations by differential expression of gene following small molecule perturbation
Measurement: gene expression by L1000 assay

coumophos 1.24 um perturbation at 24 h in HEPG2 (Carcinogenome)

Increased expression (42):
LCN2 CSK IKBKE INPP4B CIAO3 AMDHD2 STK10 ADRB2 NUDT9 DYNLT3 TLR4 GNAI1 KDM5A SRC SSBP2 ATP11B HLA-DRA DUSP11 PRR15L MEST EVL DENND2D NSDHL CHN1 TREM1
KAT6A POLE3 GCC1 TMEM208 ZNF107 H2BC12 JADE2 ARPC1A ZNHIT1 TRIM9 ERH GPATCH8 ARHGAP25 NUP205 DMTF1 FCMR ATP6V1F

Decreased expression (26):
IARS2, ST6GALNAC2, CDC20, CCDC86, GTPBP8, DNM1L, KDM3A, FGFR4, NGRN, MAPK13, CD58, YME1L1, TLCD3A, GNA11, CCNH, SLC9A2, MAP2K5, VDAC1, GRHL2, IFT81, RNF123, SEPTIN10, OXA1L, MYBPC2, SLC35A5,
BSCL2
